BRD-K36176133
Homo sapiens, Harmonizome dataset LINCS L1000 CMAP Chemical Perturbation Consensus Signatures

Set type: small molecule perturbation
Association: gene-small molecule associations by differential expression of gene following small molecule perturbation
Measurement: gene expression by L1000 assay

Increased expression (265):
MEPCE, TRMT5, CTCF, DYRK1A, WDR82, PSRC1, MSL1, CCNI, QRICH1, MAML1, GTSE1, USP22, KEAP1, BCOR, ZNF672, FOXM1, HNRNPUL1, C6orf62, KIFBP, NUMA1, PAK4, DALRD3, NUP50, BICRAL, YLPM1,
HNRNPM, BUB3, SRRT, SETD1B, SNRNP200, INTS5, WDR6, CDCA8, KBTBD4, CCNF, CEBPD, DNAJB12, UBE2Z, HMGN2, HCFC1, CDK12, SLC22A3, NELFB, USF2, ZNF768, PHIP, ARNT, RAC1, UPF1, ZXDC,
TENT4A, YTHDF1, USP5, ANP32B, VOPP1, WWP2, RBM14, REPIN1, RAB26, TMEM39B, CLASRP, PTPN2, CXXC1, DGCR8, JADE1, NAP1L4, TXLNA, CENPF, CEP192, KAT6B, ANAPC2, SFPQ, KIFC1, B9D2, FRAT2,
NAA60, DDX54, GSE1, NMT1, USP21, TBC1D5, TROAP, RNPS1, BPI, BHLHE40, FLOT2, VEZF1, TACC3, NDC80, CRKL, ICE1, SGF29, ZNF318, GOSR1, TGOLN2, INTS3, DCAF8, HNRNPU, SRSF11, ZNF142,
CDK10, PTBP1, GMEB2, ZBED5, CREBBP, CCL23, MDC1, RNF220, PATZ1, ARHGEF10L, PNISR, FUS, VGLL4, GON4L, UBQLN2, GANAB, PKNOX1, ADAM12, INTS15, GDF3, CD2BP2, IP6K1, NDST2, ZNF282, HNRNPD,
CHMP7, PIGV, EDC4, KBTBD2, CPSF7, TUG1, SNRNP70, DENND4B, SNW1, CHD8, CCDC93, ADAR, SMG6, KAT5, FRAT1, CIRBP, CFHR4, ZBTB14, ARHGAP11A, GPAA1, VPS51, NDUFS2, CTDSP1, LMNA, PRL,
POLDIP3, ALAS2, TUBGCP3, CHTOP, SUSD6, BRD1, ADGRG3, NISCH, TRIM28, DEK, SENP6, NUP62, DCPS, INSM1, YY1AP1, MGAM, PCDHB13, REST, IER2, YTHDC1, RELA, C11orf68, LAMP1, TCF25, PSORS1C1,
POLR2A, CTDNEP1, PRKCSH, PIAS4, DDB2, PTPN18, ARHGAP1, DGS2, DHX38, GNG13, BRD9, STARD7, SYMPK, UBP1, MTARC1, MAP3K4, CPSF4, INTS1, BRD8, MED15, TBC1D13, AZF1, RBM23, ACP2, FEN1,
ZBTB40, SAFB2, THOC1, POLD3, ERBB2, NEUROD1, VPS52, NCKIPSD, FOXE1, FBXO7, CHERP, PRRC2C, MED16, NUCKS1, UBTF, CDC25B, UBN1, TOB2, ZNF24, HMGXB4, GTF3C2, ZNF268, PRRC2A, SPAG5, RBM10,
KIF22, STIL, LCN2, TSC2, ICOS, PRKAR2A, RMND5B, PHF8, LMNB1, PGLYRP1, DHX9, ZNF146, PLK1, RBM22, MED13L, STK11, PHF3, ZNF764, TCN1, SF3A1, ZNF574, NFYC, PLXNB2, DEPDC5, NCSTN,
KCNG2, BCLAF1, LDLRAP1, ARHGAP45, CA11, DEFA4, EIF3L, SAFB, ARGLU1, MAEA, CACFD1, YTHDF2, PRPF19, RCC1L, RANGAP1

Decreased expression (154):
PRKAG2, PEX3, GLRX, TMEM40, UCHL3, CRYZ, BAMBI, CYB5A, NOLC1, OPTN, RPS6KA3, ZBED2, JAKMIP2, LPXN, CETN2, MIPEP, RGS20, ACAT1, RGS10, CYP2J2, TRAM1, SEC61A2, HACD3, PLIN2, HIBCH,
FGF13, DUSP14, ABHD6, MAGEH1, CD164, B3GNT2, CD99, ME2, NQO2, POT1, PRNP, HABP4, SYNDIG1, GRPEL1, C19orf53, BEX4, DGUOK, CRYZL1, MORC4, PGF, CRYL1, SMIM8, APOBEC3G, TBCE, ARHGDIB,
PRIM2, GTF3C3, GLRX3, ITGB6, SIK1, VIM, ZNF365, HSPE1, TAF4B, CDK7, ATP6V1C1, RER1, RETREG1, TFB1M, AGPS, HLA-DRA, FABP5, PEX7, PSMB9, NPY, PROCR, CCL14, GUCY1A1, YAF2, FN1,
CNIH3, RNFT1, FGD6, CHRNA9, HOPX, COPS8, GLUD2, TMEM230, RIDA, SAT1, SCP2, NDUFA7, IDH3A, ZNF557, AK2, UBE2A, TRPM8, ITM2A, ZNF593, UCHL5, RUNDC3B, ST3GAL5, ARMC9, RAB40B, RBMS2,
P2RX5, HIGD1A, RUFY2, F2RL1, N4BP2L1, HSD17B12, MYBPC1, FEV, SERPINB9, ICAM2, CD47, UBE2N, SOS1, CLDND1, PTPRM, CTSH, TMEM135, SGCE, DYNLT3, RRAS, MFN1, TSLIG2, PI15, KLK5, HLA-DPA1,
ADAM10, SLC6A15, LDAF1, GALK2, IQCB1, SP110, YIPF6, GNB1L, DNAJC10, PRPF18, PRSS3, SUGCT, PHB1, ARHGAP15, FCGR2B, PSMB8, NDUFAF1, STK4, NCK1, ARL5A, PDE6D, PSMA5, ATP6V1G1, NEDD8, OSTM1,
SLC17A3, CHMP5, HSPA14, NFYA
